Organism: Homo sapiens
Source: Enrichr library Sciplex Drug Perturbation Signatures 2025
Set type: genes differentially expressed after treatment with a drug or compound
Resource: https://jaspar.elixir.no/

Up-regulated or higher (500):
ABCC3, ABI2, ABLIM1, ABR, ADAM17, ADAMTS10, AGTPBP1, AGTR1, AKAP12, AKAP13, AKAP9, AKT3, ANGPTL4, ANK3, ANXA13, ANXA4, APPBP2, APPL2, ARF4, ARFGEF2, ARHGAP10, ARHGAP12, ARHGAP22, ARHGAP26, ARHGAP42,
ARHGEF11, ARHGEF28, ARID1B, ARIH1, ASL, ATG7, ATP13A3, ATRN, ATXN1, ATXN10, ATXN3, AUH, AXL, B4GALT1, BAG1, BAZ2A, BCAS1, BCAS3, BCL2L1, BICC1, BMPR1B, BNIP3L, BRD4, BTBD7, BTBD9,
CABLES1, CACNA1D, CACNB2, CAMK1D, CASP8, CCNL2, CD55, CDC42BPA, CDK13, CDK19, CEMIP2, CEP89, CFH, CHD9, CHGB, CNKSR2, CNKSR3, CNNM2, CNTNAP3, CNTNAP3B, COPA, CP, CPEB2, CPEB4, CREB3L2,
CSGALNACT1, CTDSPL, CUL3, CUX1, CYP20A1, CYP24A1, CYRIB, DAPK1, DCDC1, DCDC2, DDB2, DENND5B, DGKD, DHX37, DIP2B, DIP2C, DKK1, DNAAF9, DNAH14, DOCK5, DOCK9, DPY19L1, DROSHA, DSCAML1, DSPP,
DSTN, DYNC2I1, EBF1, ECHDC2, EGFR, EGR1, EHBP1, EIF3E, EIF3H, ELL2, ELOVL5, EML4, ENSA, EPB41L5, ERBIN, ERC2, ERCC3, ERRFI1, ESYT2, ETF1, EVI5, EXOC6, FAM107B, FAM13A, FAM177A1,
FAM53C, FARP2, FARSB, FASTKD1, FAT3, FBXL17, FBXL20, FBXO11, FBXW7, FCGBP, FGA, FGB, FGG, FHIT, FILIP1, FN1, FNDC3B, FOSB, FOSL1, FOXN2, FPGS, FRAS1, FRK, FRYL, FUBP1,
FZR1, GALK2, GALNT10, GBE1, GFPT1, GK5, GLG1, GMDS, GOLM2, GORASP2, GPCPD1, GPD2, GPRC5A, GRAMD1A, GRB10, GSE1, GULP1, HAVCR1, HELZ, HERC2, HERC4, HIP1, HLCS, HM13, HNF1A,
HP1BP3, IDI1, IGF1R, IGF2BP2, IGFBP3, IGFBP4, IGSF1, IL13RA1, IL6ST, IMMP2L, IRS2, ITFG2, ITGB1, ITPA, ITPR2, JDP2, KAT6B, KDM3A, KDM4B, KDM4C, KIAA1217, KLF6, KLHL5, KYNU, LAMB1,
LATS2, LDLRAD4, LGALS8, LGR4, LIMCH1, LINGO2, LMBRD1, LOC102724023, LPGAT1, LRBA, LRCH1, LRIG2, LRMDA, LRRC23, MAGI2, MAML3, MANBA, MAP4K5, MARCHF7, MAST4, MBTD1, MCEE, MCU, MDM2, MEF2D,
MFHAS1, MICU1, MICU2, MMD, MON2, MORF4L1, MRPS27, MSI2, MTCL1, MTHFD1L, MTPN, MTUS1, MUC5AC, MUC5B, MYO1E, MYO5A, MYO5C, MYO9A, N4BP2L2, NAV1, NCEH1, NCOA1, NCOA3, NDFIP1, NEB,
NEBL, NEK7, NF1, NFATC2, NFE2L2, NFIA, NHS, NINL, NOSTRIN, NOVA1, NR1D2, NR4A1, NR4A3, NRG1, NRG2, NT5C2, NTMT1, NUAK2, NUCB2, NUDT5, NUFIP2, NUP98, NVL, OPHN1, OSBPL3,
P4HA1, PABPC1, PACS1, PAPPA, PAQR5, PATJ, PCBP2, PCCA, PCDH9, PCMTD1, PCNX2, PDE10A, PDE3A, PDE4D, PDE7A, PDIA6, PDLIM1, PDXK, PECR, PER2, PGAP2, PHF14, PHF21A, PIAS1, PIBF1,
PIK3C2A, PITPNC1, PLAUR, PLCB4, PLEKHA2, PLOD2, PLPP3, PMEPA1, PMM2, PON3, PPIL2, PPP1CB, PPP1R21, PPP3CA, PPRC1, PRKAA1, PRKAA2, PRKAG1, PRKCA, PRKCSH, PRKRIP1, PRPF40B, PRTG, PTBP3, PTP4A1,
PTPN21, PTPRJ, PTPRK, R3HDM2, RAB1A, RAB22A, RAB5A, RABGAP1, RACK1, RAD23B, RALGAPA1, RAP1B, RAPGEF2, RASAL2, RASSF3, RBBP8, RBFOX3, RBM10, RBM33, RBM39, RBM41, RBMS2, RC3H2, RCC1, REEP3,
RERE, RFX3, RHOBTB1, RHOT1, RHPN2, RICTOR, RIN2, RMND5B, RND1, RNF19A, RNF38, ROBO1, RORA, RPL13A, RPL28, RPS6KA3, RPS6KC1, RSBN1L, RTN4, RUSC2, SANBR, SBF2, SCARB1, SCN9A, SDCCAG8,
SEC31A, SELENOS, SENP6, SEPTIN6, SERINC5, SETX, SH3PXD2B, SHANK2, SIL1, SIRT2, SKIC3, SKIL, SLC10A7, SLC16A3, SLC22A3, SLC23A1, SLC25A37, SLC25A43, SLC2A3, SLC30A5, SLC35F5, SLC7A5, SLTM, SMAD2, SMC5,
SMIM14, SMOX, SNAP25, SNX2, SNX29, SOS2, SP3, SPAG1, SPATA6L, SPATA7, SRGAP1, SRSF4, SSR1, ST6GAL1, ST6GAL2, STAT3, STK17A, STX2, STX5, SVIL, SYAP1, SYNGAP1, SYT1, SYT17, TANC2,
TBC1D8, TBC1D9, TBCK, TBXAS1, TCF12, TECPR2, TET3, TFCP2, TFG, TFPI, TGFBR1, THSD4, THSD7A, TIPARP, TLE5, TMEM156, TMEM248, TMOD3, TMPRSS4, TMTC2, TNFRSF10B, TNFRSF10D, TNFRSF21, TPM1, TPM4,
TPRG1, TPST1, TRAM1, TRIM66, TSLIG1, TSPAN14, TTC28, TTC7A, TTLL6, UBE2H, UHRF2, UNK, UPF2, USP15, USP25, USP34, USP36, USP53, USP9X, UTY, UVRAG, VMP1, VPS13D, VPS54, VPS8,
WAPL, WDR26, WDR27, WDR35, WDR45B, WDR72, WIPI1, WNK1, WSB1, WWC1, WWOX, WWP2, WWTR1, XIAP, YWHAG, ZBTB20, ZBTB35, ZBTB44, ZCCHC7, ZER1, ZFAND3, ZNF280D, ZNF638, ZNF827, ZSWIM5

Down-regulated or lower (499):
CLASP2, EIF4G3, RANBP17, NR2C1, RAB33B, PRPF40A, MED13L, PIK3CB, PUM1, BAZ1B, GAPDH, SGO2, PLEKHA7, SLC12A2, FGD6, AOPEP, ALDH1A1, HSP90AA1, ANKRD17, POLR2A, LNX1, SLC16A5, SLC22A23, CA12, DYNC1H1,
KIF14, SSB, FAT1, KNL1, SLC3A2, ABCC1, HDGFL3, NRP2, PRKCE, CLIP1, POLR2L, OSTM1, MISP, ERO1A, MRPS34, SMAD3, SMC3, NASP, CENPF, CYP4F11, TPX2, TOMM40, BSG, EEIG1, MTDH,
CEP350, ARHGAP21, PDS5A, KIF21A, TBC1D22A, CDC25C, SF3B1, SYNE2, RPL32, TMEM117, SQSTM1, POLR1A, UQCRH, NAP1L1, ECT2, SFTPA2, CEP20, LPP, SLC35E3, MAD1L1, HELLS, R3HDM1, PPM1B, SLC45A4, NUSAP1,
AQR, PRC1, MOK, RIC8B, PSME4, CD44, CD151, RPLP2, SCFD2, STAT5B, GOSR1, PRKDC, PKM, PGRMC1, COX8A, PTGR1, PCNX1, JMJD1C, EPHA6, ARL15, DARS1, KIAA1549, UBR5, TALDO1, CTNNA1,
GPC6, RPL15, ATAD5, HNRNPM, G3BP1, PIF1, WNT7B, CKAP4, DNAJC7, RAD51B, PPIB, PCM1, LSM12, CCT3, BLTP3B, TYW1, NRIP1, GNPDA1, SPATS2L, KIF3B, CBX5, ROCK2, AK1, SRPK1, NBDY,
ST3GAL2, PAWR, FANCA, RAB10, EPAS1, ANKRD11, EFTUD2, EIF5AL1, OAZ1, CDC123, MBNL1, SMIM44, ABTB3, HECTD1, SLC39A6, ARL4C, CALCOCO2, RPL39, ANXA2, COX6A1, CEP128, SLC1A5, SIK3, VRK1, SHTN1,
CST3, MYO1B, PTK2, TAOK1, RPH3AL, ACLY, MRTO4, TUBB, ATE1, YARS1, HIF1A, FOXP1, AVL9, TNRC18, SLC2A6, JUP, ANXA7, ZMYND8, TAGLN2, MUSK, PRR11, BRI3BP, LURAP1L, YWHAB, VPS13C,
AP2S1, PHB2, ATP1B1, S100A4, HUWE1, AAK1, FAF2, PPM1G, PLEC, NOP58, RPL35, AKR1C1, GALNT15, VKORC1L1, LMNA, PTPN11, NSMCE2, SND1, PCNA, XXYLT1, FTL, TRPM7, PLA2G4A, FTH1, PHACTR4,
ZRANB3, EXOC6B, LARP1, PSMD8, STX8, CMIP, PPIP5K2, ASPH, SNRPA, DHX33, RPS5, UBE2G1, MTCL2, NCAPG2, STIL, RPLP1, CD109, CNNM1, CLDN2, ADGRE5, TMEM123, DCBLD2, TANC1, GSR, KLF5,
DDOST, CERS6, ENAH, CENPP, TXNL1, TOB1, GPX2, PROCR, FOXJ3, SETD5, SCD, LMAN2, CTCF, NFE2L1, CENPE, MGST1, SMG1, REXO2, COPZ1, GOLM1, DUSP16, USP32, AKR1B10, NUDC, CSPP1,
LAMC1, ITCH, AKR1C3, CAPZA2, KIF1B, CTSD, SRSF10, PRDX1, TGOLN2, MED27, CAMK2D, WDFY3, BMPR1A, CDK6, NQO1, KIF4A, BIRC6, XPO4, RPS29, PTPN12, RFX7, ASXL1, CENPO, CCNI, SPIRE1,
PSEN1, ACTN4, KRT8, KDM3B, CAVIN1, BLM, TOPBP1, CAPNS1, JPT1, OLA1, PLPP1, SWAP70, TRIP12, RPN2, TP53, UBC, WDHD1, VDAC2, UBAP2, TKT, GPAA1, HS2ST1, AVPI1, TGFB1, AP1G1,
DIS3L, GANAB, ARHGAP35, PTMS, ARHGAP24, ATP2B1, TOP2A, ANP32A, SLC35F3, WDR70, SPAG9, LPCAT3, MKI67, MYADM, SMC4, SEC61A1, MAP7, WDR62, SREBF1, SDC1, RPL30, FASN, CD63, EIF2AK2, PDPR,
FEZ2, CELSR1, UBN1, EIF4G1, NEDD8, FAM193B, SPRED2, PCYOX1, KPNB1, CEACAM6, TICRR, LRP5, WDR75, MLPH, KDELR1, WDR20, FTO, MYCBP2, DOCK10, POTEF, KTN1, S100A10, PBRM1, AP3D1, FLNA,
LOC112694756, TNPO1, PPP2R5E, EXOC4, FBL, NR3C1, ZNF444, DCAF7, RPL27A, SAP130, PLEKHH2, PTRH2, FA2H, HSPA5, RAB7A, HADHA, VIM, XRCC5, UBE3C, PCNT, ANXA1, TBL1XR1, AHCTF1, NEDD4L, EEF2K,
SNRPB, MPRIP, VPS13A, EPS8, HMGB1, LRP8, AUTS2, PDE4B, SEPTIN9, ABCC2, MYO18A, HNRNPU, CCDC88A, CHST11, DNM1, RNF41, LAMA5, GRB14, CANX, CHD1, P4HB, PDE8A, DNAJC5, LIMS1, MARK2,
EFNA5, HSDL2, EPB41L1, MELK, HSD17B12, HACD3, ZNF236, HSP90AB1, AKR1B1, PRRC2C, KIF11, RBM47, AKR1C2, DDX56, CCT4, DHDDS, MYO19, H3-3B, EEF1D, RBL1, UGDH, SLC38A1, TEAD1, KRT81, IQGAP1,
NCAPD2, EIF2S2, UBA2, ASCC1, CRK, TPI1, THADA, GRB2, CLCN7, PPP1R13B, RABGAP1L, SLC12A6, PROC, PCDHB16, MCM4, TGIF1, BORCS5, SIPA1L3, NUP205, TUFM, PHGDH, ATAD2, GNA13, HSPA4, EIF3A,
RPL37A, ARHGAP11B, ABHD12, SUGP2, CDCA2, ALDH3A1, GDI2, RAD21, NR2C2, EPHX1, RFWD3, BRCA2, SLC39A11, NRCAM, TBC1D5, ENO1, TANK, ASPM, FLVCR1, RACGAP1, DNM1L, UBL4A, SPTBN1, FGD4, NUCKS1,
TAF15, TRIM28, ZKSCAN1, FADS2, NUP107, KPNA2, ASH1L, XPO1, PA2G4, CPLX2, GFM1, CLU, MPHOSPH9, TPR, VCP, DOCK4, RDH11, SUPT6H, LARP4, GPS2, PFN1, KRT18, TUBA1B, PRPF8

Gene list: A549 BISINDOLYLMALEIMIDE IX 100NM 72H
